Important Sympathetic Isl1 Hypomorphic GSE93306 1
Mus musculus, Enrichr library RNAseq Automatic GEO Signatures Mouse

Study: GSE93306
Set type: genes differentially expressed between conditions of a GEO RNA-seq study

Up-regulated or higher (250):
AA986860 Abhd4 Acot1 Adgrg6 Adrb3 Agmo Agtr1a Ak5 Aldh1a1 Aldh6a1 Aqp8 Arhgap8 Arhgdib Arhgef26 Astn2 Atp10b B3gnt3 B3gnt7 Bcar3 Bche Bmf Btbd17 Btn1a1 C3ar1 Cabp7
Ccnd3 Cdcp1 Cdkn1c Cited2 Cldn6 Cldn7 Clu Cmtm7 Col2a1 Coq8a Cotl1 Cpq Csrnp1 Cthrc1 Ctla2a Ctsb Ctsd Ctsl Cyp26b1 Cyp2j6 Cyp2j9 Cytl1 Dact1 Dennd2c Dipk2a
Dusp6 Dyrk1b Edil3 Ednrb Eeig1 Efhc1 Egfl8 Egflam Endod1 Eps8 Erv3 Esrp1 Fam187b Fam20a Fgf3 Fhdc1 Fibin Folr1 Foxd3 Foxo4 Foxo6 Foxq1 Fst Fxyd3 Fzd7
Gal3st1 Galk1 Galm Gask1b Gba1 Gcnt1 Gdf9 Gjb3 Gm15666 Gm16589 Gm26965 Gna14 Gpr4 Gpx7 Grhl3 Grid2 Grin2c Grn Gstk1 Gulp1 Hacd4 Hadh Hapln3 Hs3st1 Hs3st3a1
Htr3a Htr3b Id4 Ifitm2 Il10rb Irx1 Kcna5 Kcnip4 Kcnk13 Kcnk5 Kirrel3 Klhl5 Klhl6 Klk8 Krt14 Krt18 Krt8 Kynu Lad1 Lasp1 Ldhb Ldlrap1 Lgals3 Lgmn LHFP
Lpar3 Lpcat3 Lratd2 Lrp10 Lsr Luzp2 Megf10 Megf6 Mims2 Mpl Mt1 Myl7 Nckap1l Necap2 Neurog2 Ngfr Nherf1 Niban2 Nkain4 Cnp Npr3 Nr4a1 Nr4a3 Ntng1 Nucb1
Nup62cl Onecut3 Pabpc1 Pabpc4l Pcdh8 Pdlim1 Penk Phgdh Plekhb1 Plin3 Plod1 Plp1 Pnrc1 Pou3f3 Ppic Prelid2 Prl8a2 Prl8a9 Pros1 Prss12 Prss8 Psd4 Ptgr1 Ptp4a1 Pxdc1
Pyy Rab29 Rab32 Rbp1 Rec8 Reln Renbp Rhoc Ripk4 Zfp36 Robo2 S100a1 S100a13 S100a16 S100b S1pr2 Scnn1b Sct Serpine2 Sh3tc2 Shroom2 Slc14a1 Slc17a7 Slc22a23 Slc38a5
Slc43a3 Slc45a3 Slc5a7 Slitrk5 Snap23 Socs3 Sox10 Sox21 Sp6 Spef1l Sphk1 Sphkap Spint1 Srgn St14 St3gal4 Stard10 Sult5a1 Surf4 Synpr Tafa1 Tap1 Tcn2 Tfec Tmem132d
Tmem163 Tmem176a Tnfaip8 Tor4a Trhde Trim21 Trim25 Trip6 Trp53inp1 Tspan4 Tspan8 Ttyh2 Tuft1 Uap1l1 Vamp8 Vangl1 Vav1 Vill Vwa5a Wfdc1 Wls Wnt7b Wtip Wwtr1 Zc3hav1

Down-regulated or lower (250):
Mtmr7, Leng8, Wsb1, Rad54b, Cxxc4, Eeig2, Gria2, Stk26, Prpf39, D430041D05Rik, Rsrc1, Usp31, Cdkn1b, Cacng5, Vstm2l, Myt1, Ccp110, Kcnn2, Ipo8, Olfm3, Mthfd2, Srrm4, Smg1, Ric3, Srrt,
Ercc6, Cep152, Zfc3h1, Iqsec3, Gm5124, Snx25, Ppil4, Tef, Akap8, Hnrnpdl, Kcnd2, Neurl4, Cnr1, Atp7a, Tmem229a, Elovl6, Snap25, Pou6f1, Bcl7a, Itpripl2, Gripap1, Cbln2, Tox2, Dclk2, Epb41l1,
Mphosph9, Dscam, Cacng4, Unc80, Inpp5f, Tub, Ppfia2, Cplx1, Bcat1, Slc7a1, Sbf2, Cep120, Islr2, Ralgapa1, Efr3b, Cpsf6, Kat2b, Dgkg, Slc6a2, Pde3a, Cracd, Camkv, St8sia1, Txnrd1, 4933427D14Rik,
Plxna4, Satb1, Grik1, Mgat5, Gm9996, Gnptab, Phox2b, Maneal, Myo5a, Ttl, Hnrnph1, Pde1b, Hap1, Bend7, Gprin1, Ccnl1, Greb1, Amer2, Fzd5, Myo1a, Ccsap, Rab27a, Egln3, Kif5c, Rab3b,
Clcn3, Sugp2, Eml5, Isl1, Ahi1, Adcyap1r1, Ffar3, Gad2, Clasp2, Nfasc, Usp48, Zbtb10, Stambpl1, 4833420G17Rik, Nfrkb, Zfp101, Mpp3, Gabrq, Drd2, Hnrnpul2, Igfbpl1, Rsrc2, Myef2, Khdrbs3, Apba2,
Xkr7, Brd8, Mtcl3, Ccdc92, Mapk11, Lin7a, Mat2a, Pou2f1, Lyrm9, Maob, Shox2, Itfg2, Arglu1, Mdm4, Hlf, Brinp2, Ppp4r4, Gch1, Gm42878, Chga, Srrm3, Adar, Slc31a1, Rfx3, Camk1d,
Slco5a1, Mapk8ip3, Enox1, Rragd, Scn8a, Vip, Cacna1c, Rapgef5, Insm2, Galnt16, Rbmx, Safb, Rims4, Elapor2, Iglon5, Baz2a, Slc35f2, Aldh1l2, Luc7l, Atp11c, Lime1, Prkcb, Paxbp1, Cenpv, Herc1,
Pgbd5, Clcn1, Bdnf, Xpo1, Hid1, Hectd2, Map3k13, Nsd2, Elavl2, Rbm33, Tfap2b, Lmo1, Nefm, Arhgap33, Ddx55, Pnn, Ccnd1, Tcerg1l, Braf, Tanc2, Kifc5b, Lmo3, Tbx2, Zcchc2, Bsn,
Gata2, Kifc1, AC152063.15, Luc7l3, Fgf15, Tdrkh, Dock4, Tia1, Stmn4, Shtn1, Scg3, Plcb4, Tox, Cep70, Nsg2, Celsr3, Ccdc167, Sacs, Ints6l, Entr1, Cacna1d, Gramd1b, Dhcr24, Gabrb3, Fam131b,
Bicdl1, Alk, Clgn, Trim67, Rgs7, Hjurp, Gse1, Lgr5, Ddb2, Prox1, Ampd3, Tial1, Pclo, Gem, Unc79, Sytl4, 6030458C11Rik, Magel2, Ptbp2, Stk32a, Dlgap2, Sms, Glt1d1, Nek1, Rims2
